Organism: Homo sapiens
Source: Harmonizome dataset Tahoe Therapeutics Tahoe 100M Perturbation Atlas
Set type: drug perturbation
Association: gene-drug perturbation associations by differential expression of gene following drug perturbation
Measurement: gene expression by RNA-seq

Increased expression (100):
EEF2, COL6A3, MYH9, SMAD3, ADM, FN1, HIVEP2, GAPDH, CALR, CD44, TMSB4X, SFTPA2, VEGFA, NAV2, SPTBN1, IGFN1, PLOD2, TRIO, ANXA2, FLNA, SDC4, FLNB, TGFBI, AHNAK, PPARD,
SERPINE1, COL5A1, DCBLD2, HUWE1, HLA-B, HSP90AB1, APP, EXT1, THBS1, YWHAZ, DDIT4, PPP1R15A, B2M, GRIN2A, EEF1A1, APLP2, HDAC9, THBS2, JUN, PDE10A, SPAG9, KCNMA1, NFATC2, USP9X, PGK1,
EIF4H, MKI67, EPB41L2, BASP1, BIRC3, ITGA3, ZMIZ1, LAMC1, P4HA1, HSPA8, ETS1, RUNX1, WWTR1, RPS4X, BACE2, RBFOX1, HLA-C, PFKFB3, TENT5A, AKAP12, LOXL2, BHLHE40, GFPT2, GADD45B, CRIM1,
ARRDC3, ANKRD1, MSN, COL4A2, ZSWIM6, CAMK1D, NPM1, IRF1, MCL1, HNRNPA2B1, P4HA2, MAP1B, RFX3, ANO6, EDIL3, SHB, KIAA1217, COPA, GBE1, EEF1G, STC1, COL1A1, ABTB2, TPM3, NHS

Decreased expression (100):
- VIM (vimentin)
- FTL (ferritin light chain)
- SOD2 (superoxide dismutase 2)
- HMGA2 (high mobility group AT-hook 2)
- HSPA5 (heat shock protein family A (Hsp70) member 5)
- FTH1 (ferritin heavy chain 1)
- RPS6 (ribosomal protein S6)
- CTSD (cathepsin D)
- RPLP2 (ribosomal protein lateral stalk subunit P2)
- HMGA1 (high mobility group AT-hook 1)
- RPS12 (ribosomal protein S12)
- PLIN2 (perilipin 2)
- ZBTB20 (zinc finger and BTB domain containing 20)
- IQCJ-SCHIP1 (IQCJ-SCHIP1 readthrough)
- RPS13 (ribosomal protein S13)
- IFITM3 (interferon induced transmembrane protein 3)
- RAI14 (retinoic acid induced 14)
- DIAPH2 (diaphanous related formin 2)
- IER3 (immediate early response 3)
- IL6 (interleukin 6)
- ZCCHC7 (zinc finger CCHC-type containing 7)
- RPS23 (ribosomal protein S23)
- RPLP1 (ribosomal protein lateral stalk subunit P1)
- ZMYND8 (zinc finger MYND-type containing 8)
- RPL11 (ribosomal protein L11)
- TMSB10 (thymosin beta 10)
- CITED2 (Cbp/p300 interacting transactivator with ED-rich tail 2)
- RPL37A (ribosomal protein L37a)
- TAPBP (TAP binding protein)
- IFI6 (interferon alpha inducible protein 6)
- MAML2 (mastermind like transcriptional coactivator 2)
- ZNF292 (zinc finger protein 292)
- EGFR (epidermal growth factor receptor)
- MMP12 (matrix metallopeptidase 12)
- RPS25 (ribosomal protein S25)
- BTG1 (BTG anti-proliferation factor 1)
- RPL35A (ribosomal protein L35a)
- RPL31 (ribosomal protein L31)
- S100A9 (S100 calcium binding protein A9)
- PAPPA (pappalysin 1)
- SCD (stearoyl-CoA desaturase)
- SUPT3H (SPT3 homolog, SAGA and STAGA complex component)
- RPL10A (ribosomal protein L10a)
- SLC35F3 (solute carrier family 35 member F3)
- RPS14 (ribosomal protein S14)
- ISG15 (ISG15 ubiquitin like modifier)
- FBXO32 (F-box protein 32)
- PDE4D (phosphodiesterase 4D)
- SRSF3 (serine and arginine rich splicing factor 3)
- RPL32 (ribosomal protein L32)
- FLOT1 (flotillin 1)
- SDCBP (syndecan binding protein)
- RPS27 (ribosomal protein S27)
- RPL27A (ribosomal protein L27a)
- RPL9 (ribosomal protein L9)
- HILPDA (hypoxia inducible lipid droplet associated)
- RPL28 (ribosomal protein L28)
- SOX5 (SRY-box transcription factor 5)
- PFN1 (profilin 1)
- RPLP0 (ribosomal protein lateral stalk subunit P0)
- CNTN6 (contactin 6)
- TANC2 (tetratricopeptide repeat, ankyrin repeat and coiled-coil containing 2)
- RPL21 (ribosomal protein L21)
- C6orf62 (chromosome 6 open reading frame 62)
- PHLDA1 (pleckstrin homology like domain family A member 1)
- ARFGAP3 (ARF GTPase activating protein 3)
- PKM (pyruvate kinase M1/2)
- PRR16 (proline rich 16)
- ENO1 (enolase 1)
- RPL39 (ribosomal protein L39)
- DENND5B (DENN domain containing 5B)
- IFIT3 (interferon induced protein with tetratricopeptide repeats 3)
- RPS10 (ribosomal protein S10)
- PDIA3 (protein disulfide isomerase family A member 3)
- RBPJ (recombination signal binding protein for immunoglobulin kappa J region)
- FUT8 (fucosyltransferase 8)
- SRSF11 (serine and arginine rich splicing factor 11)
- IFIT2 (interferon induced protein with tetratricopeptide repeats 2)
- RPS27A (ribosomal protein S27a)
- NR6A1 (nuclear receptor subfamily 6 group A member 1)
- RPL36A (ribosomal protein L36a)
- ITPR2 (inositol 1,4,5-trisphosphate receptor type 2)
- RPS29 (ribosomal protein S29)
- UBE2B (ubiquitin conjugating enzyme E2 B)
- S100A6 (S100 calcium binding protein A6)
- LGALS3BP (galectin 3 binding protein)
- RPS3 (ribosomal protein S3)
- TPM1 (tropomyosin 1)
- PNISR (PNN interacting serine and arginine rich protein)
- CD164 (CD164 molecule)
- RPL26 (ribosomal protein L26)
- CYB5R3 (cytochrome b5 reductase 3)
- ARID1B (AT-rich interaction domain 1B)
- FRMPD4 (FERM and PDZ domain containing 4)
- GDF15 (growth differentiation factor 15)
- TIMP2 (TIMP metallopeptidase inhibitor 2)
- SBF2 (SET binding factor 2)
- DST (dystonin)
- PLEKHA5 (pleckstrin homology domain containing A5)
- ADAM12 (ADAM metallopeptidase domain 12)

Set: IQ 1_SNU-423
IQ 1 perturbation in SNU-423 cell line (Tahoe Therapeutics)
